Gene list: ITLN1
Species: Homo sapiens
Database: Harmonizome dataset LINCS L1000 CMAP CRISPR Knockout Consensus Signatures
Description: intelectin 1 (galactofuranose binding).  (NCBI Entrez Gene Database, 55600)
Link: https://ncbi.nlm.nih.gov/gene/55600
Set type: gene perturbation
Association: gene-gene associations by differential expression of gene A following perturbation of gene B
Measurement: gene expression by L1000 assay

Increased expression (250):
DEGS1, MAP7, ADCY1, TM9SF3, SPRED2, NVL, PRPF4, FASN, SMC1A, ESR1, GREB1, HOXC6, KCNN2, COG7, RAPSN, REEP1, ALCAM, MATN2, PHF20, APLP2, ENO2, IRX5, SYT1, MAP3K5, MLPH,
PROM1, SLC5A6, KIF20A, SIDT2, CDC25B, RAD23B, GALNT11, KANK2, BPIFA1, VEGFA, HNRNPA1, NUCKS1, CENPF, NKX3-1, CTBP2, SPRY4, KIF14, NDRG3, DDAH1, LRP4, TBL1X, SHTN1, NPY, PPIB, KCND3,
APMAP, KLK2, CENPE, GUSB, PRUNE2, HMG20B, KLK3, SCAND1, LIG1, PCP4, BCHE, HOXC10, CPNE1, TENM1, ERMP1, AHCY, CST3, CLDN3, WWOX, CELSR2, DHTKD1, ABHD2, ANO1, RRBP1, NBEA,
ICMT, AKR1B1, TUBB2A, CHKB, GTSE1, PSD3, PIK3R1, SYNE2, NCAPD3, SLC39A6, INSIG1, FANCI, ABCA3, HNRNPL, GANAB, OLFM1, PEX11A, PCCA, ATP2C2, LRP5, NBPF10, CNPY3, EPHB2, RET, GLB1L2,
CCNF, SRRM2, EIF2S3, MCF2L, INSR, CALML5, ZC3H4, GPSM2, TBC1D8, ENPP1, KIF11, STEAP3, NFIB, JADE2, SLCO1B3, SPOCK1, DPYSL3, PRC1, HOMER2, PER2, R3HDM2, CNNM3, BRD8, CYP2B6, HS2ST1,
RFC5, RAB17, SLC3A1, EPN2, FAAH, DEK, AKAP8, PCGF2, PTCH1, EPS8, DHFR, SPEN, SYBU, WDR7, PLCB3, NUMA1, NCAPG2, LONP2, NONO, GNMT, NOP53, SEMA4C, SUPT16H, CDC42EP4, MEN1,
H2AX, ZCCHC14, GRHL2, C2CD5, HDAC4, MCM6, HIP1, GSS, IRS1, SMARCA4, APOD, RDH11, ASCL1, KMT2A, TPX2, MICAL3, LRIG1, CSK, ACOX2, FOXA1, CTPS1, AMACR, NUP210, CD81, KIF1B,
SLC27A5, ATP7B, ABCA2, BCLAF1, COL9A3, RPRD2, IQCE, INTS1, FKBP5, NACC2, EFR3A, LGR5, AHI1, BRD2, SHOX2, IMPDH2, EPRS1, BSPRY, RETREG2, MLEC, USP48, RNASE2, ZNF629, RPS6KA1, ATRN,
SRC, LAMP5, GPM6A, DNM1, GNAL, CPSF1, NAV2, TRRAP, SMS, SREBF1, CDK19, MKI67, CLGN, P4HB, HIRA, HERC2, CCNB2, NEFH, AGBL5, LONP1, UBR4, MEIS2, RTN1, BICRAL, SNAP25,
CCDC47, CPS1, HAUS4, TNC, HNRNPD, SCG5, MCM3, FBXO28, PRKAR1A, KIF15, DPYSL2, RBBP6, SGPL1, ASPM, TSC22D1, NCOA6, LMNB2, MYB, HELLS, PCLAF, ILRUN, TIMELESS, CAMK2B, NR2F2, HMGB3

Decreased expression (247):
JCHAIN SPINK1 TM4SF1 LY96 CD59 CLIC5 FABP4 AKR1B10 CRYAB IL32 BEX4 ALOX5 F2RL1 CEACAM6 S100P POSTN UPP1 ITGA6 SAMSN1 ANXA1 SLN H2AC6 CLEC2B ATF3 ASNS
S100A9 KRT17 CPA3 IL1RN MAGEA3 HK2 CEACAM1 LUM CD52 BTG3 DNMT3A EVI2A FST FABP5 CLCA4 CD48 ACTA1 SNAI2 IFITM1 ANXA3 TNNC1 TAGLN LTF LCN2 RARRES2
GOLT1B CLTB C1QA ID3 H1-2 NFATC3 TTN CASP10 PPP1R3C SERPINB5 MAP3K7CL CAV1 GPRC5A PLBD1 SST CEACAM7 IFI16 S100A8 S100A2 KRT19 FKBP11 FXYD3 CD40 H2BC5 XIC
CYTIP CFI GCNT3 PI3 ACSL4 KRT6A CHAC1 IL1B CTSS APOBEC3G TCIM MYL2 ADM MYOT DNAJB9 ADH1B MS4A4A CASP1 EMP1 C1S C1QB TRIM22 MAP1LC3B JPT1 IFI27
RSAD2 CD55 CXCL8 MAL KLHL41 RGCC DHRS2 GLS STC2 CCN2 LGALS13 DCN CNN3 MYL1 KRT23 LPAR6 VAMP8 G0S2 MT1E SPINK4 TP53I3 NCF2 CXCL10 GADD45A TMEM140
KRT20 MXRA5 SPRR1B IFI44 LGALS4 SLC26A3 GIMAP6 CXCL14 FOLR1 H2BC12 ABCA8 EIF1AY CSRP3 MT1G GPNMB CCNG2 EFEMP1 IL1R2 LYPD1 GIMAP4 DYNLT1 TSPAN8 BACH1 COL5A2 GJA1
KRT6B HOPX HSPA6 TNNI2 TUBA4A GPR171 POU2AF1 MYBPC1 COX7A1 PELI1 RNASE1 SLPI GBP1 MGST3 TM6SF1 MIR22HG MDK AK4 LCP1 SERPINB2 ACTA2 PKP1 KRT16 VNN2 DUOX2
CKM CD53 GZMA SGCE PDZK1IP1 MSR1 IKBKE MAPK1IP1L KLRB1 MZB1 TACSTD2 CRCT1 CASP4 MME SRGN TNNT1 AKR1C3 PEA15 RFTN1 GPR65 CD86 TMEM70 FRZB DOK5 SAMD9
NPL CITED2 GATM THBS1 PAK1 NCF4 DUSP11 GBP2 PHLDA1 FGFBP1 SERPINB1 RALB PERP ARMCX2 CD69 THY1 CXCL11 THBS2 MMD STAM FNDC3B HPGD KRT13 PRSS3 DAPK1
MMP12 SGK1 DEPP1 GDPD3 SH3GLB1 OPTN IFI30 ZBED2 CLC HTRA1 IFI44L FN1 UGP2 PTP4A1 CA4 NAMPT MYOZ2 WIPI1 SERPINA3 FEZ2 EGFL6 PLVAP
